CPC016 MCF7 24H-brefeldin a-10.0
Homo sapiens, Enrichr library LINCS L1000 Chem Pert

Set type: genes differentially expressed after treatment with a drug or compound
Resource: https://clue.io/

Up-regulated or higher (202):
MPC2 FAM234B RNASEH2A GSTT1 DST IMPDH1 GTF2H3 PRKAG2 CACNG4 CALU ADCYAP1 AGO2 UTP14A ERBIN COQ8B ZWINT CHEK1 FAM13B MBNL1 CACNA2D2 HNRNPDL KANSL2 TBC1D1 VWA7 ARHGEF15
SNX6 VAV3 ADH5 EDEM3 FAM131B CTRB2 CDHR1 EPOR C5 EZH1 CETN1 ETV2 RHOV PLXDC1 ENTPD1 CHN2 CFLAR ABRAXAS2 TKFC FOXF1 AASS REG1CP SPATA6 BHLHE40 HBB
CALM1 PLXNB1 DENND5B ADAMTS5 CDK13 CCNA2 BCL9 AP3S2 RPA2 NRIP2 MYOZ2 LIMCH1 MAU2 FOXE1 UNC93B1 SPACA9 CACNG5 PPP2R5D TMEM39B FDFT1 DNMT3L CFH CCT6A CDKL1 ACTL8
COLGALT2 COX16 CPD MAIP1 TCP10L3 IGFALS CEP76 FBXL12 SIKE1 EFNB1 CYB561 CD44 ENPEP SPEN FHIP2B CAP1 CAV3 FSCN1 HTR1D ELAC2 CCDC144A DYNLT1 RADX HS2ST1 HNF4G
EGF ACVR1B NFE2L2 PYY SLC3A2 PTK2B NABP1 FAAP100 CAV2 E2F3 MTNAP1 AK2 CAMTA1 CD40 DCUN1D4 RALBP1 PLS1 TIGAR ESR1 GUCY1B1 SDHAF3 BIRC3 DNAJB1 GTSE1 PPP6R1
AGGF1 TLCD3A GUCY1B2 RFX1 GATD3 AKR1C2 HCG4B JPT2 SLC29A1 CFP VEGFD CPSF6 GCFC2 GUF1 HSD17B11 PLCE1 EN1 UBQLN2 ERLIN1 PRY PKP3 DENND2D NOX1 PCK2 ETV5
APEH GDI2 PAX4 BUB1 ATP11B DAG1 CD300C BTF3P11 PLSCR2 FBXW11 CBFA2T3 CLDN7 COPS7A MPIG6B NRIP3 EPN2 SLC27A3 POLE2 CRCP ARHGAP33 TRMO CELSR3 CCP110 CRTAC1 CCL25
PTPRC PLXNA1 ERAL1 CCR9 ALDH7A1 ARHGAP35 RPS6 TIMM8A SPN BLVRB DPM2 DGLUCY KLHL21 RTCB KHDRBS3 FHL2 GAS1 CYP2J2 FNDC3B ZXDB NKAPD1 PCLAF SRPK3 FOXO1 FUT4
ASRGL1 BIRC2

Down-regulated or lower (209):
AAGAB, AASDHPPT, ABLIM1, ACOT7, ACTB, ACTR5, ADRB3, AFF1, AHCYL2, AIMP1, AKAP17A, ALDOC, AMD1, AMELY, AMH, APAF1, ARHGAP35, ARHGEF12, ARID4B, ARL1, ARMC8, ASB1, ASB4, ASB8, ASGR1,
ASMT, ATP2A3, ATP2C1, ATP6V0A2, ATP6V0E1, ATP9A, AZGP1, BABAM2, BCL6, BLCAP, BRD3OS, BTN3A1, C2CD2, C6orf62, CA3, CALCRL, CAPNS1, CAPRIN2, CAPZA1, CARTPT, CCHCR1, CCL8, CD3G, CD4, CD47,
CD7, CD86, CDC14A, CDC14B, CDC16, CDC20, CDC25A, CDC6, CDH18, CDKL5, CDS2, CES3, CFLAR, CHD4, CHIC2, CHRDL1, CHRNA4, CIAPIN1, CLCN7, CLCNKB, CLTB, CMA1, CMAS, CMPK1, CNOT4,
CNTNAP1, COA1, COL19A1, CPNE3, CR2, CREBBP, CRISP3, CRK, CRYBB1, CTNNA1, CTSE, CXCL2, CXCR1, CYP1A1, CYP2C9, DAG1, DAXX, DBP, DCAKD, DCTN3, DDX27, DEGS1, DENND1B, DLK2, DLX4,
DNAAF1, DNPH1, DPY19L2P2, DSP, DUSP3, DYNLL1, EGFR, EIF4G1, ELK4, ELMO1, EPHA4, ETF1, FAM120A, FBRS, FBXO11, FERMT2, FGF18, FGFR1, FLAD1, FLJ11292, FN1, FOXN1, FRAT2, FRZB, FXYD3,
GAS7, GCNT1, GFI1B, GML, GNPAT, GPATCH3, GPD2, GPR161, GPR88, GPX7, GTF2A1, GUCY1A2, GULP1, H2BC5, HADHA, HLA-DRB6, HLF, HLTF, HNRNPC, HPGDS, HTR5A, IFFO1, IFT81, IKBKB, IMPG1,
ITIH4, KIFBP, KLF3-AS1, KNOP1, KYAT3, LHX1, LINC01565, LSM14A, LSR, MACF1, MAPKAPK5, MBTPS1, MIF, MOG, MSH6, NALF2, NENF, NET1, NIBAN1, NOTCH1, NPRL3, NR1H2, NR2F6, ODAD2, OPLAH,
OPTN, OXCT1, P2RY13, PHGDH, PIERCE1, PIGB, PMS2P1, PMS2P5, POLG2, POP4, PPP1R13B, PRKCI, PTPRC, PTPRK, RPL39L, RRS1, SACK1E, SATB1, SPP1, SRC, STAT5B, TAOK2, TCERG1, TEDC2, TENT4A,
TIMM17B, TRAPPC6A, TUBB6, UBE2L6, WNT6, ZC2HC1C, ZNF362, ZNF443, ZNF451
